Organism: Homo sapiens
Source: Enrichr library LINCS L1000 Chem Pert
Set type: genes differentially expressed after treatment with a drug or compound
Resource: https://clue.io/

Up-regulated or higher (72):
- AAGAB (alpha and gamma adaptin binding protein)
- AASS (aminoadipate-semialdehyde synthase)
- ABCF2 (ATP binding cassette subfamily F member 2)
- ACAN (aggrecan)
- AKAP8L (A-kinase anchoring protein 8 like)
- ANP32A (acidic nuclear phosphoprotein 32 family member A)
- ARFGAP1 (ARF GTPase activating protein 1)
- ATP6V0A1 (ATPase H+ transporting V0 subunit a1)
- BNC2 (basonuclin zinc finger protein 2)
- C5 (complement C5)
- CAPN10 (calpain 10)
- CAPRIN1 (cell cycle associated protein 1)
- CCKAR (cholecystokinin A receptor)
- CCNB1 (cyclin B1)
- CCND2 (cyclin D2)
- CDHR1 (cadherin related family member 1)
- CDKN2A (cyclin dependent kinase inhibitor 2A)
- CLIP1 (CAP-Gly domain containing linker protein 1)
- CRBN (cereblon)
- DAP (death associated protein)
- DICER1 (dicer 1, ribonuclease III)
- DTL (denticleless E3 ubiquitin protein ligase adapter)
- EDEM3 (ER degradation enhancing alpha-mannosidase like protein 3)
- ENSA (endosulfine alpha)
- EPS8 (EGFR pathway substrate 8, signaling adaptor)
- FAM131B (family with sequence similarity 131 member B)
- FAM234B (family with sequence similarity 234 member B)
- FN1 (fibronectin 1)
- GLI2 (GLI family zinc finger 2)
- HSP90B1 (heat shock protein 90 beta family member 1)
- HSPG2 (heparan sulfate proteoglycan 2)
- HSPH1 (heat shock protein family H (Hsp110) member 1)
- IFNGR1 (interferon gamma receptor 1)
- IGHM (immunoglobulin heavy constant mu)
- IL1R2 (interleukin 1 receptor type 2)
- INVS (inversin)
- ITGB3 (integrin subunit beta 3)
- LOX (lysyl oxidase)
- LOXL1 (lysyl oxidase like 1)
- LYRM1 (LYR motif containing 1)
- MELK (maternal embryonic leucine zipper kinase)
- MIS18A (MIS18 kinetochore protein A)
- NPBWR2 (neuropeptides B and W receptor 2)
- NR2F6 (nuclear receptor subfamily 2 group F member 6)
- NREP (neuronal regeneration related protein)
- NTRK2 (neurotrophic receptor tyrosine kinase 2)
- NUS1P3 (NUS1 pseudogene 3)
- ODR4 (odr-4 GPCR localization factor homolog)
- P4HA2 (prolyl 4-hydroxylase subunit alpha 2)
- PATJ (PATJ crumbs cell polarity complex component)
- PGAM1 (phosphoglycerate mutase 1)
- PHGDH (phosphoglycerate dehydrogenase)
- PKP3 (plakophilin 3)
- PMP22 (peripheral myelin protein 22)
- PMPCA (peptidase, mitochondrial processing subunit alpha)
- PNLIPRP2 (pancreatic lipase related protein 2 (gene/pseudogene))
- PPP1R14B (protein phosphatase 1 regulatory inhibitor subunit 14B)
- PRKAG2 (protein kinase AMP-activated non-catalytic subunit gamma 2)
- PTK2B (protein tyrosine kinase 2 beta)
- RARB (retinoic acid receptor beta)
- RECK (reversion inducing cysteine rich protein with kazal motifs)
- RNF19A (ring finger protein 19A, RBR E3 ubiquitin protein ligase)
- RNF34 (ring finger protein 34)
- RPS6KB1 (ribosomal protein S6 kinase B1)
- SH3BP5 (SH3 domain binding protein 5)
- SPACA9 (sperm acrosome associated 9)
- ST3GAL6 (ST3 beta-galactoside alpha-2,3-sialyltransferase 6)
- STIMATE (STIM activating enhancer)
- SYNGR3 (synaptogyrin 3)
- TBC1D1 (TBC1 domain family member 1)
- UBE2C (ubiquitin conjugating enzyme E2 C)
- ZNF586 (zinc finger protein 586)

Down-regulated or lower (66):
ACOT7 ACYP2 ADD3 AKR1C1 ALCAM ALX3 ANAPC5 ANGEL1 ARF1 ARHGAP25 ART3 ASAP2 ASAP3 ASS1 BMAL1 CALM1 CDC20 CDK10 CEP290 CEP57 CLINT1 COMMD8 CPNE6 CPOX CSTF1
CYP3A43 DHX38 DPT ECEL1 EDNRA EPB41L2 EPRS1 EXTL3 EYA2 FXYD6 GABRE GAR1 GATA3 GGA2 GINS1 GNAI2 GPR107 H2BC8 ID4 KRT31 LPGAT1 MFNG MMP1 MTMR2 NIPSNAP1
NIPSNAP2 NRAS PAIP1 PBX1 PMEPA1 PRG4 PUM2 RGS10 RMC1 RNF24 RPAIN RPL35A RRP1B SMARCC1 SMNDC1 ZNF862

Gene list: CPC006 THP1 6H-pifithrin- ?-10.0
